# fulvestrant-1146

Organism: Homo sapiens
Source: Harmonizome dataset CMAP Signatures of Differentially Expressed Genes for Small Molecules
Set type: small molecule perturbation
Association: gene-small molecule associations by differential expression of gene following small molecule perturbation
Measurement: gene expression by microarray

Increased expression (100):
ABHD2, AEN, AREG, ARFRP1, ARHGDIA, ASPSCR1, BAX, BAZ1B, BCKDHB, C1orf105, CBLIF, CCDC22, CCL20, CILP, CRYL1, CSNK1G2, CSTF2T, CUL3, CYB561, DNAJC16, DTNA, FKBP8, FLRT2, FRY, FSHB,
G0S2, GANAB, GLP1R, GRSF1, GTSE1, HFE, HIRA, HNRNPM, HOMER3, HOXA11, IDH3G, IDS, IFI30, IL24, KIAA0753, KLF6, KRT81, LDLRAD4, LILRB3, LINC00472, MARK2, MDM2, MFSD11, MLH3, MLLT10,
MMP19, MRPS12, MYO1B, N4BP2L2-IT2, NCOA2, NDRG2, NINJ2, NMT1, NOD2, NR4A1, NR4A3, PARD3, PBX2, PIP5K1A, PLCD1, PLK3, PLPP3, PPP3R1, RABEP2, RAP1GAP, RCAN3, RTL8C, RUNX1, RXRA, SFI1,
SIGLEC9, SIPA1L1, SLAMF7, SSBP3, STAT5B, STX7, SYDE1, TEX261, THBS1, TIMM8A, TNFAIP2, TNS1, TOP3A, TRAIP, TRAPPC14, TTLL1, TTLL5, TULP3, UPB1, VAC14, WDR62, ZFP36L2, ZNF250, ZNF552, ZNF696

Decreased expression (99):
- ADAM23 (ADAM metallopeptidase domain 23)
- ADM (adrenomedullin)
- APH1B (aph-1B gamma-secretase subunit)
- ARFGAP1 (ARF GTPase activating protein 1)
- ARHGEF3 (Rho guanine nucleotide exchange factor 3)
- ARID3B (AT-rich interaction domain 3B)
- ARL2 (ARF like GTPase 2)
- ARMC6 (armadillo repeat containing 6)
- BAHD1 (bromo adjacent homology domain containing 1)
- BAMBI (BMP and activin membrane bound inhibitor)
- C1QTNF3 (C1q and TNF related 3)
- CAMTA2 (calmodulin binding transcription activator 2)
- CCDC69 (coiled-coil domain containing 69)
- CDKN1A (cyclin dependent kinase inhibitor 1A)
- CEP70 (centrosomal protein 70)
- CFAP44 (cilia and flagella associated protein 44)
- CINP (cyclin dependent kinase 2 interacting protein)
- CLDN15 (claudin 15)
- CORO7 (coronin 7)
- COX16 (cytochrome c oxidase assembly factor COX16)
- CPPED1 (calcineurin like phosphoesterase domain containing 1)
- CRBN (cereblon)
- CRIP1 (cysteine rich protein 1)
- CSF1R (colony stimulating factor 1 receptor)
- DENND2D (DENN domain containing 2D)
- DTX4 (deltex E3 ubiquitin ligase 4)
- DYM (dymeclin)
- DYNC2I1 (dynein 2 intermediate chain 1)
- DYRK3 (dual specificity tyrosine phosphorylation regulated kinase 3)
- EEF2KMT (eukaryotic elongation factor 2 lysine methyltransferase)
- EML4 (EMAP like 4)
- ERCC4 (ERCC excision repair 4, endonuclease catalytic subunit)
- ETAA1 (ETAA1 activator of ATR kinase)
- ETV4 (ETS variant transcription factor 4)
- FAM50B (family with sequence similarity 50 member B)
- FANCC (FA complementation group C)
- FEM1C (fem-1 homolog C)
- FKBP5 (FKBP prolyl isomerase 5)
- FPGS (folylpolyglutamate synthase)
- GCH1 (GTP cyclohydrolase 1)
- GPNMB (glycoprotein nmb)
- GPRC5C (G protein-coupled receptor class C group 5 member C)
- H2AC25 (H2A clustered histone 25)
- HRAS (HRas proto-oncogene, GTPase)
- IFI35 (interferon induced protein 35)
- KIF3B (kinesin family member 3B)
- MACIR (macrophage immunometabolism regulator)
- MAPKBP1 (mitogen-activated protein kinase binding protein 1)
- MBIP (MAP3K12 binding inhibitory protein 1)
- MBTPS2 (membrane bound transcription factor peptidase, site 2)
- MNAT1 (MNAT1 component of CDK activating kinase)
- MORC3 (MORC family CW-type zinc finger 3)
- MUM1
- NIPSNAP3B (nipsnap homolog 3B)
- NR1D2 (nuclear receptor subfamily 1 group D member 2)
- NT5DC3 (5'-nucleotidase domain containing 3)
- NTHL1 (nth like DNA glycosylase 1)
- OBI1 (ORC ubiquitin ligase 1)
- PBLD (phenazine biosynthesis like protein domain containing)
- PITPNM1 (phosphatidylinositol transfer protein membrane associated 1)
- POLR1F (RNA polymerase I subunit F)
- PPDPF (pancreatic progenitor cell differentiation and proliferation factor)
- PPP6R3 (protein phosphatase 6 regulatory subunit 3)
- PTP4A3 (protein tyrosine phosphatase 4A3)
- REEP4 (receptor accessory protein 4)
- RHOBTB1 (Rho related BTB domain containing 1)
- RHOF (ras homolog family member F, filopodia associated)
- RNASEL (ribonuclease L)
- RNF122 (ring finger protein 122)
- RNF167 (ring finger protein 167)
- RNF31 (ring finger protein 31)
- RPL13P5 (ribosomal protein L13 pseudogene 5)
- SAMD9 (sterile alpha motif domain containing 9)
- SEC31B (SEC31 homolog B, COPII component)
- SNX15 (sorting nexin 15)
- SPATA2L (spermatogenesis associated 2 like)
- STBD1 (starch binding domain 1)
- TBXAS1 (thromboxane A synthase 1)
- THBS4 (thrombospondin 4)
- TINF2 (TERF1 interacting nuclear factor 2)
- TM6SF1 (transmembrane 6 superfamily member 1)
- TMA16 (translation machinery associated 16 homolog)
- TMEM134 (transmembrane protein 134)
- TMEM184B (transmembrane protein 184B)
- TMEM209 (transmembrane protein 209)
- TMEM254 (transmembrane protein 254)
- TRDMT1 (tRNA aspartic acid methyltransferase 1)
- TRIM21 (tripartite motif containing 21)
- UBQLN4 (ubiquilin 4)
- URM1 (ubiquitin related modifier 1)
- XYLT2 (xylosyltransferase 2)
- ZMAT5 (zinc finger matrin-type 5)
- ZNF175 (zinc finger protein 175)
- ZNF32 (zinc finger protein 32)
- ZNF426 (zinc finger protein 426)
- ZNF480 (zinc finger protein 480)
- ZNF528 (zinc finger protein 528)
- ZNF623 (zinc finger protein 623)
- ZNF747 (zinc finger protein 747)
